ZNF652
Homo sapiens, Harmonizome dataset CM4AI KOLF21J CRISPRi Gene Perturbation Atlas

zinc finger protein 652.  (NCBI Entrez Gene Database, 22834)

Set type: gene perturbation
Association: gene-gene perturbation associations by differential expression of gene A following perturbation of gene B
Measurement: gene expression by RNA-seq

Increased expression (261):
LRRD1, GDNF, RPE65, ASPA, GYPB, MFAP5, NUGGC, SLC39A5, H2BC10, CACNG1, UBA7, CRX, CEP295NL, GJB3, COLEC10, GIP, PPP3R2, IGFL2, PLIN4, PRELP, UGT1A8, CELA3A, GPR151, ZDHHC7, OR2AG1,
FABP12, CRIP1, DNAH2, FGF9, BTBD16, HRG, CD22, GPD1, LANCL3, PPP1R3G, SLX1B, DEFB134, ZNF534, ZNF804A, IL18R1, ANKK1, LRRIQ4, MUC20, B3GNT8, TAS2R19, TRPC5OS, JCHAIN, MYO16, CPLX4, SP5,
TNFSF4, CYP4Z1, LRRC8C-DT, ACER1, ELOVL3, FAM220A, APOBEC3A, APOBEC3H, TMPRSS6, OR1C1, TREX2, TSPAN1, SPMIP11, TRPA1, ADGRG3, GPR33, MAP3K4-AS1, NHERF4, SMIM45, CFAP107, NFILZ, H2BW1, AJM1, GK3, RAB6D,
H1-6, TOGARAM1, CDKL2, MOV10L1, CLEC3A, LOC390937, FPR3, FAM153A, USH1G, SLCO1B3, SIX3, OR5P3, COX4I2, FOLR1, PLEKHG7, FAM43B, MAZ, ASZ1, ABCB11, PABPC1L2B, LSP1, SLC9A3, MIP, MIA, HAPLN2,
SIM2, OLAH, CD48, ALB, CERKL, APOC4, HUS1B, MAB21L2, FAM209A, CCL15, BCO1, SLC22A24, FBXO40, EGR2, SST, KLK3, NPBWR1, TREH, TNR, DQX1, MAMDC4, HHLA2, GLOD5, LCN1, BPIFB1,
ADAM2, SLC6A17, NIPAL4, ARG1, SVOP, LRRC15, REG1A, ADCY4, CPN2, LAMB3, GBX1, CLEC18B, CLEC18A, ADRA2A, GJC2, LY6G6C, ART4, TYR, SLC38A3, PIP, GFRAL, SIGLEC15, PRSS38, NR5A1, OR14J1,
OTOP2, OTOP3, GPR62, F13B, SOSTDC1, ITGAD, CIDEA, DNAJB13, MUSK, NUTM2B, EPX, GNG8, EBF3, CARD9, POU4F1, ALAS2, ACKR4, ACSM4, WFIKKN2, BOLL, P2RX7, NIM1K, CLIC5, FUT1, ACTR3C,
ERICH4, VTCN1, LCT, MR1, AQP10, TMEM132E, HNRNPF, IK, BST1, ZCCHC18, PCDHA12, GPR78, MS4A6E, TYW3, MATN1, DYNLT1, CDYL2, TICAM1, RIC8A, ANP32B, TMEM198, AKR1D1, ATP2C2, GMFG, ANXA5,
DHRS9, SLC5A6, CHD5, DARS2, ZNF211, CMC1, TMEM79, SLIT3, MAGEF1, KBTBD3, GPATCH1, C7orf25, PNRC1, FAHD1, ABHD15, OAZ3, AMH, KCNC4, G6PC3, BCLAF3, HELLS, YARS2, THYN1, CHD4, AHI1,
TRMT5, RHEBL1, ZCCHC8, WASHC2C, ZNF28, RPUSD1, H2AJ, GTF3C2, SLC39A13, ESR2, DYNC2I1, DEMA1, HSBP1, DNAJC13, SLC25A22, PCDH19, ZNF689, MRPL16, IKBKG, POC1A, GREB1L, RBX1, EEF2, SRRM3, MDP1,
ZNF142, SNRNP70, CREG1, CD82, DTX4, RTL8A, FLCN, TBCC, RAE1, NUDT13, RPS5

Decreased expression (126):
CHRNB4, PHKB, NPR1, CADM3, MROH7, ZFP82, OTUD5, AGBL1, RENBP, FOXL2, CCDC88B, MAP7D2, AOC3, CALN1, NDUFA5, SAAL1, CCDC62, ZNF652, IGSF10, C4orf33, RIBC1, CPTP, LRRC38, PDE1B, ADGRG1,
AHSG, TMEM215, GYPE, LMO2, SH2D7, HGD, LRRTM1, FAM167A, CIITA, VENTX, SPINT4, TBC1D26, RPS21-DT, TTC16, KLK4, BAAT, STYXL2, NIBAN3, DAW1, GNMT, VSTM1, PLA2G2C, DENND2D, MUCL3, DUSP8,
SLC2A7, IRGM, MFSD6L, LTB, LRRC36, MROH5, TF, HTR3E, RASD1, PROZ, S100Z, WDR35, ACOXL, CIT, MTO1, CFAP68, PITPNC1, STX3, SPDYE10, GABRQ, ATP2B2, EMILIN3, TSC22D2, PLD3, BICC1,
GPN1, FBXO33, MSMO1, GPC4, PPM1K, GIPC1, RAB23, FLI1, SHISAL2A, SPA17, GCNT7, PLAU, LIMA1, ROCK1, ZNF687, BACH2, PRKN, A2ML1, POP5, LIN28B, CFD, TTC6, EME2, FBP2, PAPOLG,
PLCB2, RBBP4, NRCAM, PMAIP1, MST1R, CRIP2, CFAP100, OIP5, STXBP4, KANSL3, PIM1, ARFGEF1, MYCBPAP, PHTF1, CACNA1A, SENP5, ZC3H7A, ADAM32, MTF1, ANKRD44, FAM162A, KCTD2, DIPK2A, ADK, C1orf167,
SMIM30
